Silenced gene: PYROXD2
Species: Homo sapiens
Database: CM4AI KOLF21J CRISPRi Gene Perturbation Atlas, Harmonizome

Up-regulated genes (224):
ACCS, ACOX2, ACSL6, ACTL8, ACTR3C, ADAM12, ADAM29, ADGRG1, ADRA1D, AMIGO3, AMN, AP3B2, APLF, APOC2, ARFGAP2, ARHGAP40, ARHGDIB, ARSA, ART1, ASB11, ASB9, ASCL2, ATF7IP, B9D2, BCAM,
BCL2A1, BHLHE22, BIN2, BLOC1S5, BTG4, BTNL8, C11orf42, C1orf105, C1orf146, C1QTNF9, C20orf204, C9orf152, CALHM2, CAPN14, CAPN9, CBFA2T2, CBLIF, CCDC198, CCER2, CCL5, CCN6, CEACAM21, CENPE, CFAP221, CFAP45,
CFAP47, CFAP74, CFHR3, CH25H, CHADL, CHAT, CIMAP1D, CLDN16, CLDN34, CLEC4D, CNGB1, CNTD1, COX15, COX7A1, CREB5, CRYBB3, CSDE1, CSF1, CTXND2, CYP2E1, CYP3A43, DIAPH3, DNAH2, DNASE1L2, DOCK8,
DRC1, EPCIP, EPHA10, EPHB3, FAM3D, FBP1, FBXO40, FCAMR, FDX1, FMR1NB, FNDC11, FSHR, FSIP2, FZD5, G2E3, GDPD3, GDPD4, GMIP, GOLGA6L4, GPA33, GPR101, GPR146, GPR52, GUCY2D, HBA2,
HCRTR2, HDC, HJV, HLF, HMBOX1, HMGCLL1, HPX, HTR3E, HYPK, IFITM10, IL21R, ITGB2, ITK, KCNB1, KCNT1, KHDC3L, KLHL10, KLRK1, KMO, KRT20, LAIR2, LAMA4, LBHD1, LGALS14, LGALS4,
LGALS7B, LIME1, LOC124906892, LRRC73, LRRTM2, LSP1, LTBR, MAGEA12, MAGEB2, MAPK9, MARCOL, MFAP4, MMP12, MRPS22, MTHFD1L, MYMK, MYOM3, MZF1, NEK10, NFE2, NOL4, NPIPA7, NPIPA8, NPM2, NSRP1,
NT5C, NUMB, NXPH4, OCM, OOSP1, OR14A2, OR1F1, OR2A42, PADI4, PAPPA, PCDHA6, PCDHAC1, PDZD9, PF4V1, PGPEP1, PIK3C2G, PIRT, PIWIL1, PLEKHA5, PLEKHB1, PPL, PPP2R2B, PRAM1, PRELP, PRODH,
PROKR1, PRSS21, PTCHD3, PTPN22, RELB, RERGL, SACK1G, SCRG1, SDR16C5, SLC22A9, SLC26A4, SLC2A2, SLC6A3, SMIM38, SMURF1, SMYD2, SPAG4, SPMAP1, SPMAP2L, SSTR5, STIM1, STMN4, STRA8, STYXL2, TBX5,
THSD1, TIGD3, TLR7, TMBIM1, TMEM171, TMEM61, TMOD4, TPH1, TRIM77, TSPAN8, TSPYL5, TTBK1, UBA7, UCP3, URGCP, UROC1, USH1G, VWA5B2, YJEFN3, ZACN, ZBTB42, ZBTB6, ZC3H11D, ZNF831
